# sevoflurane homo sapiens gpl570 gds2772 chdir

Organism: Homo sapiens
Source: Enrichr library Drug Perturbations from GEO 2014
Set type: genes differentially expressed after treatment with a drug or compound
Resource: http://www.ncbi.nlm.nih.gov/geo/

Up-regulated or higher (1534):
ETFA, GUSBP11, PLN, UBE2R2, TMEM71, OGFRL1, UQCRC1, GATD3, FAM171A1, TMEM131, ARHGAP18, STYXL2, CCND2, PLLP, RPL12, LRRC39, RASAL2, FBXO32, CTR9, ANTXR1, FMOD, MEA1, LMCD1, CUEDC2, MTFR1,
TMT1A, UTP4, IVNS1ABP, RBM6, S100A8, RPS12, WNK1, ECM2, TMEM245, VPS13A, CDIPT, BPNT2, C5orf24, SAMSN1, MAT2A, ZYG11B, HLA-A, CDON, TNPO1, MAEA, CD55, FTH1P5, AW290940, UBR7, FN1,
EIF2AK2, MAP1B, ADAMTS9, STAT3, FBLN1, RBM24, LTBP4, RNF20, DOCK9, RSL1D1, FEZ2, MYH11, HIGD2A, IQGAP1, FLRT2, EIF4A1, TCAP, F5, MB, MRC2, PNN, RABGGTB, SLC39A6, ELP5, MGAT4B,
METRNL, SDF4, ATP5PF, IL6ST, AU144961, MARVELD1, C2CD5, YIPF5, C12orf57, LMNA, MRPL41, GSPT1, YTHDC1, MTPAP, MARCHF7, AJ296370, ZMAT3, MBNL2, ATP2B4, G3BP1, EXT1, GPNMB, MET, IBTK, BCL2,
COMMD2, HNRNPAB, RPL17, C3orf18, TALDO1, DDOST, KRIT1, CLDN15, FTH1, LRIG2, SRSF1, PGAM1, GPX3, KCNT2, FBLN2, RESF1, ASAH1, RPS10, HMGN3, RAI1, C4B, DPYSL2, ANXA1, 227762_AT, PBX1,
EEF1A1, MIF, CMYA5, FOXP1, MX1, AKAP11, PFKFB3, UXS1, CANX, CD53, PPTC7, SYT4, HDAC11, RPS24, C5orf15, CEP350, NFE2L1, LUC7L3, NDUFS1, SEL1L, PLPP3, LRRC2, GNL3, CHMP5, CIDEC,
GRN, FRMD4B, ALDH1A3, HACD3, KTN1, GPAT3, SLC4A4, AK1, EGLN1, YIF1A, PFN2, PDHB, UQCRFS1, LTBP3, C1QBP, EIF3K, PTBP1, PTPRE, CTTN, APPL1, ZBTB44, MDH2, ACAA1, SLIT3, HTRA1,
MNDA, EVI2B, CNOT1, AKAP13, TMEM258, TMEM165, CRIM1, SDHC, IRAG1, DIP2C, SPECC1L, SVIL, TPPP, SLC38A1, CXCR2, UTRN, UPK1B, RPL37, IMPDH2, INMT, HLA-DMB, LRP10, APOOL, BG478726, RGPD6,
RPLP0, NDN, PCNX1, SSR1, TIAM1, DKC1, REXO2, PDK3, HSPB8, SH3KBP1, WASF2, RMP64, W85912, GATA6, RPS2, WSB1, ERMP1, IFITM3, PPP2R1A, TEX261, ZBTB38, PUM2, TRIM25, QKI, CTNND1,
ITSN1, OXA1L, KIFBP, INHBA, NAP1L1, MRPL3, SSPN, PTGES3, PPP1R21, BNC1, EMB, CHD9, LDB3, OS9, GFM1, DTNA, IFI16, SMCHD1, UBXN4, NLK, CNBP, AV705803, ITM2B, CDK13, RPS23,
CALD1, BECN1, ENO3, SLC39A8, THAP9-AS1, DPM1, BCLAF1, CCDC93, PPP1R12B, IREB2, FBL, BASP1, PPM1K, NR1D2, SLA, USO1, YWHAG, GSK3B, NME1, TNXB, KMT2C, GOLGA8A, HECTD1, VAT1, TSC22D3,
SUCLA2, PODXL, RPL27A, TAB2, SPG11, SLC35E1, AI816849, EIF3B, TMEM135, 228740_AT, NDUFB8, GOLGA4, FZD1, UHMK1, SLC39A10, DKK3, PRKAR1A, CELF2, SPATS2L, DR1, PDZD2, BCL6, CAP2, STK24, CXCR4,
UBR2, PPP3CB, YME1L1, N4BP2L2, IGFBP5, ARHGAP1, MCL1, DCPH1, ETFB, AK3, ACSL3, CYTH3, ATP11A, ATP6V0E2, YBX1, PPT1, TIMM10, BORCS7, EFNA5, KRT18, TMED5, RPL30, RPS19, TAOK1, COL4A5,
TLR2, TUBB4B, ADD1, PEBP4, MBP, PALM2AKAP2, FRAT2, PDHA1, CAT, LARP1, CXCL12, ZNF395, LARP4, RBM26, LIFR, PPIF, EPM2A, LRRC47, MTCH1, SEC31B, MEDAG, SMARCA5, MAP4, SMG1, ATP6V0E1,
PYGL, IL1RN, EIF3M, UGP2, SERPINA3, TACC1, CIPC, EIF4EBP2, RNH1, NAA50, YLPM1, NPPA, ECHDC1, RPS17, DDX21, ETF1, PTGDS, SLC16A7, RHEB, GRHPR, SLMAP, GAS6, R92925, RPLP1, TSLIG3A,
RAP2C, HNRNPA2B1, ENO1, SEC24C, GNAS, PSAP, BCHE, NDUFA13, PSMD8, GIMAP8, GALNT2, UBAC1, DLAT, AW151660, CTSL, NEAT1, AMD1, UFL1, SUMO2, OLA1, S100A12, API5, GNB4, LONRF2, PRRC2C,
LPP, MT-ATP6, PDPN, FAM3C, FNTA, VIM, SPCS1, SERPINE1, EPC2, PUM1, SPRY1, ADAM9, AZIN1, FAM107B, SEPTIN10, ELP3, GLUL, AU145323, LOC401397, SELENBP1, N63005, BDP1, BBX, PAPPA, TAF7,
PPIB, DDX17, CUL5, FUS, APEX1, EBPL, PATJ, PDZRN3, GHITM, BE326919, ASAP1, MYOM1, SRL, RNF111, CUL3, DHX15, JPT2, CSE1L, EIF3CL, SBSPON, CSNK1D, PRKAB2, IDH1, NOL7, ICAM3,
RTN4, NOLC1, LOC100507397, SYNE2, FBN1, ATP13A3, HRC, VCAN, CPE, AKAP9, C16orf89, NOTCH2, DENND4C, ILF3, ECHS1, RASA1, ARLN, ETFDH, PEBP1, FBXO40, SORT1, TXNRD1, IPO7, AFF4, DPP4,
AA195485, AQP1, CD164, DAPK1, UBR5, PTPN14, PXDNL, NNMT, FRMD3, P4HB, TPM4, PEAK1, MAST4, HADHB, NUP153, UGT2B4, TM4SF1, YY1, RAD21, CPNE3, RALGAPB, SRGN, FAM168B, POM121C, DMXL1,
GPD1L, SRP9, PDE3A, OSBPL8, KPNB1, ALDH3A2, B3GLCT, CREB1, RPS6KA2, LIMA1, IGHA2, YAP1, SLC25A6, IL1B, SEC23A, RASL11B, HCAR3, MITF, YWHAB, RRAS2, SH3YL1, S100A6, PIK3C2B, TGFBR1, MBNL1,
FAM50B, LIN7C, ATRX, DDX6, SPON1, MRTFB, ALOX15, LAPTM5, AK001007, CHKB-CPT1B, AFG3L2, HLA-DPB1, DDX3X, OAT, LIMK2, CCT6A, SULF1, WBP11, AK026764, PLOD2, AI492369, ARCN1, CFHR1, SLC16A3, TIMP2,
RPL10, PCYOX1, CAP1, GAS1, MYPN, CCNI, DZIP3, ACADM, RPL14, SCP2, MATR3, BHLHE41, RARRES1, DBT, PPARGC1A, KIDINS220, COL1A2, PGM1, PCMT1, RTCA, ANXA3, IARS1, H2AZ2, SHISA5, TXNDC5,
TMEM147, EIF5, SON, AI479277, MAP3K20, CRYAB, TM9SF2, DST, UBE2D1, RPL13A, CNOT2, AMY2B, HGSNAT, PPP4R1, RILPL1, TMEM182, AGTR1, OGA, EFEMP2, TBC1D2B, N90870, RERE, ZNF770, CUL4A, PAIP1,
HSPA9, USP53, PTPRF, GAS7, PRRC1, IGHV4-31, HNRNPU, DSE, PROS1, GPRC5A, LYZ, DNAAF5, HADHA, MT-CO3, PPP2CB, UNC45B, ATP6V1A, GOT1, PWWP3B, BLTP1, SNAI2, KLHL7, CEP68, H19, NCK2,
SYNE1, PSMD9, TPP1, LOC100505937, SERP1, EEF1D, TAGAP, HSPA8, RPL4, ZNF655, YTHDF2, ALDOA, LRPPRC, MALAT1, NFIA, PLIN2, VSIR, MAP3K5, BLOC1S6, STXBP1, CLIP4, RPL23, ATP5MC2, MRPS18B, EFEMP1,
PGAM2, GTF2A1, HNRNPDL, ERCC1, IGK, PLAU, PTPN11, FTO, NR2C2, OIP5-AS1, CUTA, YPEL5, HMOX1, MARCO, PHGDH, NDUFV3, JCHAIN, COX7A2L, HIBADH, PLA2G12A, KPNA4, ARL6IP4, IPO5, ANXA2, NES,
PDE4DIP, N20927, AA489100, FKBP11, ATP5MC3, IARS2, H3P6, ZDHHC5, BCKDHA, MYBPC3, FZD7, LOC100507620, FGF7P3, CAND2, SUCLG1, GNS, CD74, STK35, TMED4, SOCS6, EIF4G2, RAB2A, BUB3, DGLUCY, PKP2,
C7, BBS2, CLTC, BF476076, ZNF160, LITAF, LHFPL6, IGKV4-1, 221589_S_AT, ING2, NKX2-5, RRAGD, RAB14, ROCK1, KDR, SYNM, ADH5, CDC40, 229434_AT, BICD2, NIBAN1, ADM, COX6A1, LAP3, AL601366,
ANKRD46, POLR2B, NPTN, CLTA, TMEM176A, EEF1G, SAMD4A, S100P, MYLK3, AI693516, AHNAK, DSP, NDUFB7, NOC3L, NEK9, 222288_AT, CXCL8, PTP4A3, NDUFV1, RUBCNL, TOMM70, RPL6, CYAT1, ECH1, ZNG1A,
FCGR3B, CALM1, ANXA4, S100A9, SPART, SEC61A1, SEC14L1, LOC100652772, RAC2, BTG1, RPLP0P6, SULT1A1, NNT, C6orf62, ATP1B3, AF222691, CPEB4, GLIPR1, CRIP1, HSP90AA1, PALLD, NKTR, SOD2, MYOM3, ACADSB,
DLG5, LMAN1, NAMPT, USF2, LSS, PTGIS, FLNC, CPNE4, KBTBD6, PTPRC, HLA-DRB4, ACTN2, GSDME, DMD, ZFAND5, C15orf61, NONO, AI457965, GFPT1, HLA-B, MSLN, TMX4, PDP1, COX20, NMRK2,
PRPF8, SEC31A, DDI2, MARCHF6, ATP5ME, HLA-C, KLF3, FZD4, USP46, PDIA6, COL4A1, DDIT4, SNX1, C3, GSTK1, TARS3, CTNNA1, RC3H1, ADD3, MT-CO2, NDFIP1, QARS, BF112006, JADE1, RALGAPA1,
C6, IL1R1, EFR3A, MLIP, MYOF, CDKN1B, MYO1B, PHF3, NBPF10, DSG2, PCYT1A, MIMS2, XPO6, SLC35E2B, ZDHHC7, G0S2, GFPT2, YWHAZ, CHCHD3, NCBP2AS2, NSG1, RC3H2, RPL11, ZBTB16, YBX3,
UBR3, MEST, FST, SORBS1, MYD88, STRN3, CTSS, TPM1, CDC42EP3, HIPK3, NACA, EIF1, C1R, ATF1, MAGED2, ENTPD4, HIF1A, SLC25A3, PTGS1, MYH10, FITM2, MORF4, NADK, ZNF407, IL1R2,
PLSCR4, RHOU, CEP20, TIMM22, CAST, NEXN, ADNP, NEK1, CYC1, AI492388, SPIRE1, ANKRD17, NDUFS2, ACTA1, PSD3, SH3D19, AW025980, USP9X, CYB5A, EDNRA, VMA21, SMIM15, WWTR1, BAG6, PPM1A,
RBAK, RPS3A, ADA2, NEBL, TSPAN7, ARL5A, TFB2M, NDUFB4, REEP1, CFI, UAP1, WDR37, HNRNPA3, MPRIP, COL21A1, TBX5, AHCYL1, PDLIM5, DCTN3, HLA-DPA1, CPSF6, ESYT1, NDUFV2, RPS28, ZFAND6,
PLA2G2A, CSDE1, AK4, NBPF11, AI631210, DYNLL1, RPL36AL, TECRL, AIFM1, TGFBI, MLYCD, RBM5, IMMT, UBR1, ALDH9A1, RAMP1, FAM216B, KIF5B, ASH1L, EGFR, MGST1, RBP4, PDE7A, COX8A, SCD,
RBM3, PDPR, CCDC80, IFITM2, NABP1, LYRM7, THRSP, EIF3G, CALCOCO2, DNAJA4, RPL28, KARS1, RAB3GAP2, GAPDH, FOXK1, SERPING1, HACL2, ALDH2, ALOX5, ZFP64, UBA3, CRYZ, EIF4H, AQP9, UBE2D2,
OSMR, PURB, RPL13AP5, WDR7, DPYD, MSN, NIPAL2, RPL7, CA12, SETD1B, CTSB, QDPR, DYNC1I2, TAGLN, TOR1AIP2, HNRNPM, ARHGAP21, SORL1, GTPBP4, ESYT2, HTATSF1, NSA2, FLRT3, BF207870, KLHL41,
MYCBP2, HERC1, AFF1, BTAF1, RPL13, PRDX2, MXD1, CCSER2, MT1E, EFNB3, CLIC1, JAML, PINK1, STAT4, TMBIM4, GORASP2, TACC2, LRRFIP1, LOC100286909, SSR4, GSTA4, RPL8, TTN, SPHKAP, RTL6,
CDC14B, PRSS23, CTDSP2, TRIP12, KLF13, NOP53, SNRNP200, STT3B, NIN, GSN, GLT8D2, SQSTM1, HBB, USP32, TPT1, CLDN1, GNPDA1, LTBP2, TSLIG3B, SEL1L3, FNDC3B, ANKHD1-EIF4EBP3, NEURL1B, BTBD1, RORA,
ZFP36L2, EDRF1, LGALS8, PRNP, LARP4B, CD44, GNAO1, FEZ1, TCEA1, ELOA, STAT6, MAFB, CMTM6, CAB39, BE858194, EIF3A, FGF9, BG251521, PTAR1, PCCB, CFLAR, CYCS, 1554007_AT, C1S, NFIB,
ATR, KHDRBS3, PI15, SH3GLB1, PRG4, CKM, NPC2, MTDH, BF433749, ATP5F1A, TMBIM6, LIX1L, RNF135, CLTB, SEMA3C, PDE4C, AA033699, GPAA1, PDGFC, ARHGAP29, EEF2, SFPQ, AA687479, SEMA6D, MESD,
RB1CC1, SYS1-DBNDD2, ERAP1, IGKC, DYNC1H1, AL832835, KPNA6, RPS9, PKD2, ATL3, SHLD2, UQCRB, ZMIZ1, RDH13, PLCXD3, TUFM, RSRP1, ERP29, FABP3, SEC11A, PIGT, RAB1A, SULT1A4, COL1A1, RAD23B,
HADH, SSB, BE856302, USP13, SERINC1, HLF, RPL3, ZSCAN18, TGOLN2, LGALS3BP, FAM81B, SCYL2, UBXN2A, TOB1, PLSCR1, RPL9, MYOM2, KLHL31, HBA2, GOLGB1, HP, YTHDF3, ATP6AP1, RYR2, AW779917,
CST3, CHCHD10, VTI1B, FCN1, PABPN1, MTHFD2, TBL2, EEF1A1P9, STK17B, MRPL43, FOXO3, GIMAP6, CAV2, POLR3GL, PRICKLE1, CXADR, ARHGEF12, UBE3A, CDH11, ACO2, ADSS1, ALDH1A2, FPR1, ISG20, IGHM,
CXCL3, PRRC2B, MT-CO1, BF223464, CTSD, UBE2B, DDX39B, LASP1, ID4, CHL1, CD81, IL33R, TPD52, SKP1, TSPAN9, CD63, AI355441, WT1, TMEM100, HIPK2, GBE1, ITGB1, EID1, FBXO21, FIBP,
BCL2A1, PHC3, CAV1, SPOCK1, PRELP, OGT, KAT6A, NR2F2, FBXW2, SIDT2, NBR1, ATP5F1B, IFI30, TFG, MORC2, C4orf54, EIF4E, ZRANB2, SERBP1, DNAJA2, TNS1, MVP, SLC30A1, GM2A, ATP8A1,
TNFAIP6, LOC100506621, CFB, ISCU, MICAL2, FYCO1, MICOS10, ZNF106, VPS52, TMEM43, EEF1B2, PGM5, STAMBPL1, ANKH, KANK1, KCNJ3, KIF1C, S100A10, GPM6A, ANXA8L1, CAPN2, SIAE, ACBD5, RILPL2, SDHA,
GOT2, BMI1, BCAP29, VMP1, WLS, OXCT1, RAB21, H6PD, RAB22A, CDC50A, CCNL2, AA526970, VDAC1, ATPAF1, TASOR2, LOC100506748, FOXN3, ARFGEF2, SELENOS, TOMM20, 221798_X_AT, MYL3, GNPNAT1, ARHGAP9, TBL1XR1,
RPL35, MTUS1, MIMS1, UROS, WDR1, NIPSNAP2, CTSC, COL6A1, TERF2IP, OAZ1, FAM85A, NEMF, VEZT, RPL29, PROCR, TIMP1, ZC3H11A, SLC25A11, SH3RF2, MAOB, AUH, RERG, OPTN, SELL, FRA10AC1,
HSPA2, BICDL1, UQCRQ, ADGRD1, ATP2A2, SLC30A9, LNPEP, WDR82, MACF1, FAM114A1, TXLNB, PDPK1, DYRK1A, INS-IGF2, AI683621, LAMA4, TUBB3, PROK2, C14orf180, NCF2, CLINT1, CORO1A, STAU1, ITGA7, TPI1,
ATP6AP2, ABI3BP, MYO1C, TGFBR2, NACC2, RPS15, TFIP11, RBM20, AK024681, MYH6, CALB2, ZNF652, CYP4X1, KRT19, DLD, THBS1, 1553979_AT, CCT3, BABAM2-AS1, HINT3, SORBS2, UBXN6, SMCR8, VPS13B, VNN2,
JAK1, AAK1, LOC727820, SPCS3, DYNC1I1, ARMCX3, CS, HEG1, TRIM33, SYNCRIP, ATXN1, LOC100507246, WTAP, BTBD7, KLHL24, HEATR5A, ARHGAP35, ZNF423, PGK1, EPB41, ACTN1, VWF, MMADHC, RANBP6, CDV3,
HARS2, 219054_AT, SUCLG2, TOP1, PCMTD2, COQ2, 235979_AT, CHORDC1, NUCLEOLIN, CD46, MYL6, ANKMY2, MYH7, FSD2, MTR, ACTC1, PURA, BF056369, IRAK1, CLU, DCAF6, HNRNPD, NDUFS6, NCOR2, RAB7A,
SYNPO2L, MICU2, ZBTB20, NOTCH2NLA, RAB27B, REX1BD, STK26, SPATA20, SPATA24, PITRM1, KMT2D, KLK11, VCL, CMBL, ZDHHC11, FGD4, ECRG4, PNISR, RPLP2, TIMM8B, SLK, ISOC1, MACROH2A1, MYL9, MFN2,
PGF, GLS, MEF2A, BNIP2, TMEM123, RPL22, SYNPO2, PRDX5, PRKCA, PRDX3, TSG101, FAT1, SLPI, TNNT2, PNMA1, ITGAV, OPA1, UCP2, PLEK, H3-3B, AKAP1, AGO4, MPC1, COX5A, MICOS13,
GAR1, BPTF, IST1, NHSL1, HERPUD1, VPS4B, NRAP, NDUFB10, MRPL19, FHL1, HPR, GCOM1, ACSL1, IL11RA, SAMM50, RNF141, PRKCI, NPM1, CRY1, LRP11, HAS2, RPS11, EIF5B, CRTAP, TMED10,
SMAD9, ANXA7, NOAZFP, SLC7A2, FNBP1, HMGN1, SLC9D1, TMEM37, CIAO2A, SEH1L, RSRC2, PTX3, RNASET2, TNFRSF12A, CLIC5, TUBB, ASB8, ARPC5, CLUH, KANSL3, CKAP4, MRPS12, MAGED1, RBPMS, ANKS1A,
GCA, TNRC6B, MN1, FILIP1, SRPK2, ADI1, NDUFB2, ZFP3, RAP1B, NDUFA5, DEGS1, TBC1D9, PAPSS2, CYTIP, PAFAH1B1, SURF1, RIOK3, UPK3B, TMX2, HNRNPR, ATP9A, MED1, PTGS2, RPN2, ACTG1,
AI129941, CCPG1, PLAUR, RDX, SMC1A, ANK2, TUBB6, ACADVL, T89044

Study: GDS2772
